# TRAPPC2B

Organism: Homo sapiens
Source: Harmonizome dataset CM4AI KOLF21J CRISPRi Gene Perturbation Atlas
Set type: gene perturbation
Association: gene-gene perturbation associations by differential expression of gene A following perturbation of gene B
Measurement: gene expression by RNA-seq

trafficking protein particle complex subunit 2B (NCBI Entrez Gene Database, 10597)

Increased expression (244):
PTPN20, NRAP, ISL1, MOBP, ADAM7, OR3A1, GCM2, LEKR1, CSNK2A2IP, C1orf146, TIMD4, S100G, PSKH2, CELA3B, GCOM1, C10orf105, GBX2, GREM1, ZNF541, PNMA6F, CCL25, GPRC5D, H3-5, CLEC14A, OR52A5,
PLIN1, FABP4, GABRA6, MUC6, TUBB8, FOLR2, PTH2, NANOS1, OR2AG1, BTK, EPB42, GPR21, HAS1, ATOH8, DIO3, LGALS4, SLC10A5, HMX1, ETV7, RTP3, OR6J1, NPR3, B3GNT6, UGT1A8, PTGER4,
TDRD9, SPNS2, CRH, CRX, C8orf74, DLL4, LRRIQ4, HBZ, RASGRF1, PTGDR2, RD3, STMN4, STX11, PKD2L1, CEACAM8, SPATA25, C15orf62, HNRNPCL1, NDP, TCERG1L, ST6GALNAC2, SMIM35, SERTM2, MEIOSIN, H2BC3,
ELOA2, WDR97, STING1, CLEC10A, ST6GALNAC1, FOXD4L5, NPIPB8, RS1, CPED1, TAS2R5, FOXQ1, FOLR1, ZACN, PDE6C, SLC5A1, GPR52, OAS1, RHOXF2, ZAR1L, FRK, RASAL3, SH3TC1, TPTE, TLR6, EDAR,
MAGEB3, PCDHB11, FBXL8, PTGIR, ZP1, ZP4, ONECUT3, IGF2, FOSB, SPATA9, ITGA8, TPPP2, NT5DC4, FZD1, SIGLEC15, NT5C1B, NUTM2B, THBD, PRF1, PAGE4, CPSF4L, DUOX2, CTAGE9, FATE1, CST1,
GOLGA6B, CALHM1, CT55, RSAD2, KCNK9, LRRC43, F2RL2, CD5L, SLITRK6, MT1M, AQP10, LDLRAD1, C1orf105, ANGPTL3, MYADML2, MMP12, LMAN1L, SLC34A3, CASQ1, LAMB4, SMPD3, CHRDL2, GALNT5, MROH2A, MB,
IFNE, FAM25A, CHRM1, CYP2C19, PENK, CBLL1, OR56B1, RIIAD1, RGS4, APOL5, SH2D1B, PIK3R6, LRRC25, LRRC31, KLHL41, CLEC4A, SMIM38, REC114, ZNF471, MARCHF7, N4BP2L2, PRKCH, FDXACB1, NECAP2, MFAP4,
CAPS2, SNX2, TTLL7, SPRY1, MDK, SLC2A4RG, ZCCHC18, HROB, KIF27, SLC22A2, C15orf40, SPDYE6, TJAP1, PEX6, CGRRF1, GTF2IRD2B, FOXP1, HMGCS1, CNR2, RAB11FIP3, CBX8, CXXC5, IL19, ACP7, BZW2,
GPM6B, NIPAL1, HMCES, PLXNA3, KDELR2, SQLE, RTF2, TOPBP1, GJA5, NHLH1, CHCT1, IL17C, STYXL2, ISCA2, WDR12, ADCY3, RFC3, CHD1L, LSS, AKT3, FRG1, DNAJA1, FKBP10, SETD1B, ECI2,
CENATAC, ITSN1, KIF1C, TNPO1, TTLL12, SPC24, ZNF483, PANK3, SURF6, ZNF385B, LDAF1, HLA-DRB1, DDB1, MX2, TMEM267, KNSTRN, RBM19, SLC22A3, PBX1

Decreased expression (128):
- CFAP144 (cilia and flagella associated protein 144)
- PON1 (paraoxonase 1)
- ZNF396 (zinc finger protein 396)
- TMIE (transmembrane inner ear)
- HOGA1 (4-hydroxy-2-oxoglutarate aldolase 1)
- EVI2A (ecotropic viral integration site 2A)
- NGB (neuroglobin)
- LRRC32 (leucine rich repeat containing 32)
- OPRK1 (opioid receptor kappa 1)
- GH2 (growth hormone 2)
- OSGIN1 (oxidative stress induced growth inhibitor 1)
- KIF12 (kinesin family member 12)
- PXDC1 (PX domain containing 1)
- KCNIP3 (potassium voltage-gated channel interacting protein 3)
- SEPTIN11 (septin 11)
- BNC1 (basonuclin zinc finger protein 1)
- ZNF441 (zinc finger protein 441)
- LEF1 (lymphoid enhancer binding factor 1)
- PCDHB10 (protocadherin beta 10)
- TBX20 (T-box transcription factor 20)
- SCGN (secretagogin, EF-hand calcium binding protein)
- VAMP5 (vesicle associated membrane protein 5)
- ERICH6B (glutamate rich 6B)
- LGALS14 (galectin 14)
- UPK1A (uroplakin 1A)
- C22orf42 (chromosome 22 open reading frame 42)
- PCDHAC1 (protocadherin alpha subfamily C, 1)
- BCO1 (beta-carotene oxygenase 1)
- PDCD1LG2 (programmed cell death 1 ligand 2)
- SERPINB4 (serpin family B member 4)
- P2RX2 (purinergic receptor P2X 2)
- PREX1 (phosphatidylinositol-3,4,5-trisphosphate dependent Rac exchange factor 1)
- DNAI1 (dynein axonemal intermediate chain 1)
- CPXM1 (carboxypeptidase X, M14 family member 1)
- IGFBP5 (insulin like growth factor binding protein 5)
- STAT5A (signal transducer and activator of transcription 5A)
- MAK16 (MAK16 homolog)
- NOXA1 (NADPH oxidase activator 1)
- GRB7 (growth factor receptor bound protein 7)
- PSEN1 (presenilin 1)
- BCL3 (BCL3 transcription coactivator)
- MMRN2 (multimerin 2)
- WDR81 (WD repeat domain 81)
- KCNJ3 (potassium inwardly rectifying channel subfamily J member 3)
- SMIM1 (small integral membrane protein 1 (Vel blood group))
- ADCK5 (aarF domain containing kinase 5)
- HACD2 (3-hydroxyacyl-CoA dehydratase 2)
- FKBP15 (FKBP prolyl isomerase family member 15)
- COPS9 (COP9 signalosome subunit 9)
- RPS17 (ribosomal protein S17)
- ACAA1 (acetyl-CoA acyltransferase 1)
- CLTC (clathrin heavy chain)
- CCDC146 (coiled-coil domain containing 146)
- ARHGEF1 (Rho guanine nucleotide exchange factor 1)
- NEIL3 (nei like DNA glycosylase 3)
- CCDC158 (coiled-coil domain containing 158)
- CBX4 (chromobox 4)
- POLR2J3 (RNA polymerase II subunit J3)
- ARAP2 (ArfGAP with RhoGAP domain, ankyrin repeat and PH domain 2)
- QSER1 (glutamine and serine rich 1)
- PGAM2 (phosphoglycerate mutase 2)
- BMI1 (BMI1 proto-oncogene, polycomb ring finger)
- H2BC17 (H2B clustered histone 17)
- RPS20 (ribosomal protein S20)
- GDPD4 (glycerophosphodiester phosphodiesterase domain containing 4)
- ADRA1A (adrenoceptor alpha 1A)
- CAAP1 (caspase activity and apoptosis inhibitor 1)
- MAGED2 (MAGE family member D2)
- STRADA (STE20 related adaptor alpha)
- AP5S1 (adaptor related protein complex 5 subunit sigma 1)
- GRK7 (G protein-coupled receptor kinase 7)
- NFASC (neurofascin)
- PIF1 (PIF1 5'-to-3' DNA helicase)
- BIK (BCL2 interacting killer)
- GAB3 (GRB2 associated binding protein 3)
- CKMT1B (creatine kinase, mitochondrial 1B)
- KCNK2 (potassium two pore domain channel subfamily K member 2)
- SLC49A3 (solute carrier family 49 member 3)
- TMEM82 (transmembrane protein 82)
- WASF2 (WASP family member 2)
- ICMT (isoprenylcysteine carboxyl methyltransferase)
- APPL1 (adaptor protein, phosphotyrosine interacting with PH domain and leucine zipper 1)
- CHRNB2 (cholinergic receptor nicotinic beta 2 subunit)
- EFCAB8 (EF-hand calcium binding domain 8)
- EXD1 (exonuclease 3'-5' domain containing 1)
- FNDC7 (fibronectin type III domain containing 7)
- IL6ST-DT (IL6ST divergent transcript)
- TRIM14 (tripartite motif containing 14)
- MAP2K7 (mitogen-activated protein kinase kinase 7)
- SAMD10 (sterile alpha motif domain containing 10)
- POFUT1 (protein O-fucosyltransferase 1)
- ARPC1A (actin related protein 2/3 complex subunit 1A)
- PNPO (pyridoxamine 5'-phosphate oxidase)
- PPP1R36 (protein phosphatase 1 regulatory subunit 36)
- PIP5K1B (phosphatidylinositol-4-phosphate 5-kinase type 1 beta)
- TRAM2 (translocation associated membrane protein 2)
- SLC17A7 (solute carrier family 17 member 7)
- PBK (PDZ binding kinase)
- AHSP (alpha hemoglobin stabilizing protein)
- TNFRSF1B (TNF receptor superfamily member 1B)
- ULK3 (unc-51 like kinase 3)
- MPHOSPH9 (M-phase phosphoprotein 9)
- RPAP3 (RNA polymerase II associated protein 3)
- TRAPPC2B (trafficking protein particle complex subunit 2B)
- FZD6 (frizzled class receptor 6)
- ELMO1 (engulfment and cell motility 1)
- AFF2 (ALF transcription elongation factor 2)
- ZNF74 (zinc finger protein 74)
- TYW2 (tRNA wybutosine-synthesizing protein 2)
- SBK1 (SH3 domain binding kinase 1)
- CSNK1G3 (casein kinase 1 gamma 3)
- PMM1 (phosphomannomutase 1)
- SPATA33 (spermatogenesis associated 33)
- SEC61G (SEC61 translocon subunit gamma)
- DEF6 (DEF6 guanine nucleotide exchange factor)
- KNOP1 (lysine rich nucleolar protein 1)
- CXCL3 (C-X-C motif chemokine ligand 3)
- TOX4 (TOX high mobility group box family member 4)
- RPL28 (ribosomal protein L28)
- ZNF365 (zinc finger protein 365)
- TRIB2 (tribbles pseudokinase 2)
- MYO1F (myosin IF)
- HPS5 (HPS5 biogenesis of lysosomal organelles complex 2 subunit 2)
- CIT (citron rho-interacting serine/threonine kinase)
- TRIQK (triple QxxK/R motif containing)
- ZNF740 (zinc finger protein 740)
- KIF5C (kinesin family member 5C)
- PEX11B (peroxisomal biogenesis factor 11 beta)
